# Amitriptyline-72 uM in DMSO-Rat-Primary rat hepatocytes-0.67d

Organism: Rattus norvegicus
Source: Enrichr library DrugMatrix
Set type: genes differentially expressed in rat or human cells and tissues after a compound
Resource: https://ntp.niehs.nih.gov/drugmatrix/

Up-regulated or higher (289):
Ltap1, Psmd4, Nsa2, Dkc1, Timm10, Ctsf, Ntmt1, Rnf10, Cldnd1, Tmbim6, Ybx1, Sigmar1, Eif5, Ssx2ip, Litaf, Degs1, Tacr1, Anpep, Mthfd2, Klf4, Comt, Rab5a, Yae1, Zfand2b, Fads1,
Pdk4, Manba, Tnfrsf12a, Rnh1, Srxn1, Sc5d, Hspb8, Rpl12, Canx, Txndc12, Bzw1, Pmvk, Slc20a1, Vac14, Grn, Ube2g1, Dennd5a, Erlin1, Atp6v1c1, Rpl32, Wdfy1, Slc48a1, Pip4k2c, Gar1, Pgap6,
Rassf5, Slc17a5, Map2k1, C9h2orf69, Abi1, Rps20, Tcp11l2, G0s2, P2ry2, Pcbp1, Ube2g2, Cisd2, Etf1, Uap1l1, Hbs1l, Pdcd2, Eif2s1, Fkbp1a, Skap2, Nupr1, Glmp, Txnl4b, Kmt5a, Nup153, Carhsp1,
Klf6, Rps5, Osgin1, Lars1, Slc35f5, Coprs, Cstb, Atf3, Wdr12, Acsl4, Pnrc2, Stk10, Tecpr1, Cdkn1a, Fen1, Dusp2, Cox17, Vdac2, Tpp1, Npm1, Eif4ebp1, Rpl10, Lmbrd1, Gspt1, Apoa1,
Atp2b1, Arl8b, Ninj1, Lgals3, Tatdn2, Ammecr1l, Atp6v1f, Chac1, Crem, Pitrm1, Gars1, Tmem147, Gpnmb, Adh1c, Serp1, Rsad2, Hmox1, Psat1, Eif3a, Rps17, Lamtor1, Msmo1, Vps11, Commd6, Oser1,
Dusp5, Nxt1, Atp6ap2, Trir, Brk1, Mrps18b, Tmem256, Commd8, Tceal9, Manf, Gdf15, Mat2b, Acly, Tprg1l, Tmem126a, Zranb2, Eif4g2, Gtpbp2, Tln1, Dnajb9, RGD1563521, Creg1, Tln2, Hspa5, Rps10,
Cct2, Fth1, Zeb1, Clta, Zwint, Dohh, Rpl6, Osbp, Gdi2, Pole4, Ccng1, Mrto4, Chchd4, Pgs1, Sars1, Zfp36l2, Lamtor3, Mvd, Copa, Ctsl, Aatf, Cnppd1, Gabarap, Il6st, Timm8a1,
Lamp1, Rps3a, Atp6v1a, Acy1, Ubqln1, Tfrc, Slc2a1, Btbd10, Eif2s2, C1qbp, Eef1g, Atg101, Slc25a33, Hspa8, Dnase2b, Optn, Cth, Spns1, Wars1, Pip4p1, Stmn1, Stbd1, Slc3a2, Dgat2, Grhpr,
Ipo4, Slc38a2, Ccdc47, Cnn3, Pdrg1, Cyp51, Shmt2, Ldha, Ybx3, Maml3, Plpp5, Eif3g, Asns, Nme6, Sec22b, Pdcd6, Lcn2, RGD1565157, Atp6v0b, Secisbp2l, Slpi, Tor1aip1, Anapc11, Dpp7, Rps15,
Cc2d1b, Odc1, Chka, Washc2c, Bri3, Slc7a5, Mapk6, Alb, Yipf5, Iars1, Pecr, Tsc22d2, Ddi2, Gstp1, Pelo, Brd2, Rab5if, Mrps5, Rnasek, Rpl29, Rpl23, Golga4, Cd63, Dot1l, Ndrg1,
Ran, Ifrd1, Tmem254, Rpl10a, Klc1, Psph, Yars1, Hnrnpf, Fads3, Lamp2, Ppp1r15a, Tollip, Adm, Pfdn2, Ltv1, Casp4, Ube2b, LOC100912041, Xpo1, P4hb, C17h6orf62-ps1, Pum3, Dph3, Myc, Wbp2,
Npc2, Snx2, Isg20l1, Ap1ar, Hadhb, Gadd45a, Ccdc86, Puf60, Idi1, Sptlc1, Hbp1, Dnajc3, Plk2, Kcna2

Down-regulated or lower (311):
Arl6ip5, Tmem176a, Cyp2c6, Cldn3, Tst, Rpl39, Atp5mc3, LOC100910973, Ndufaf8, Nme3, Sod1, Snrpel1, Rnf128, Csrp1, Psma1, Hmg20b, Cidea, Ldhal1, Serpinb9, Rtl8a, Pdia3, Msrb1, Trappc1, Hrg, Stap2,
Uqcrh, Snw1, Serping1, Vtn, Glul, Srd5a1, Pdlim5, Ndufa5, Apoa2, Acadm, Lcat, UGT1A6, Stradb, Slc39a4, Mfge8, Selenop, Nrep, Gstt3, Agrn, Psmb10, Hmgn3, Bkgd, Cyp1a2, Ppfibp1, Cd1d1,
Mrpl28, Cp, Cyp2e1, Dpp4, Ilk, Copz1, Cideb, RGD1564906, Mgst1, Stmp1, Vdac3, Mxd4, Mrpl16, Wdr1, Glyatl2, Tes, Rbpms2, Polr1h, Selenbp1, Cuta, Psmc1, Rida, Sqor, Ccl2, Sert1,
Slc40a1, Yipf1, LOC120101643, Tagln, Tmem50a, Lyplal1, Mtmr11, Mgat1, Nedd4, Ubl3, Hprt1, Psme2, Rhoc, Gbe1, C4bpa, Micos10, Itpa, HSD3B, Gc, Uqcrc2, Acta1, Sod2, Sult1a1, Cfl1, Pkp2,
Arhgap8, Dynll1, Usp5, Creld2, Nfe2l2, Atp5f1a, Acta2, Dhrs1, Tmed10, F5, Vmp1, Tpt1, Lsr, Hnrnpm, Gldc, Tmem134, Calm3, Mrps7, Cxxc5, Immt, Auh, Ang, Abcb11, Pah, Tmem223,
Plpp2, Ak3, S100a16, Acadl, Ugdh, Mtarc2, Gclc, Hsbp1, Rps8, Plbd2, Coa5, Mpc1, Cfi, Kgd4, Dlc1, Mal2, Apcs, Slc25a3, Ca3, Bsg, Lurap1l, Rarres2, Dram2, Lrpap1, Gstm1, Gsta3,
RGD1561181, Cd302, Acad8, Gsta2, Tspan3, Pmpca, Hao2, Psma5, Pkdcc, Spp2, Echdc2, Cnp, Rbp1, Ndufb11, Fam120a, Rpsa, Purb, Iftap, Sh3bgr, Zfand6, Cyp4f6, Acaa2, Pgam1, Ssr2, Pgrmc1,
Sdhb, Tm4sf4, Proc, Palm2akap2, Rbis, G3bp2, Asgr1, Alg5, Cyp3a18, Ugp2, Pigr, Ptgr1, Tardbp, Nedd8, Rras, Ethe1, Cyp2c22, Bnip3l, Akr1a1, Nipsnap3a, Cdipt, Plcg1, Swi5, Slc22a18, Tmed9,
Atp5f1c, Vps25, Rab11a, Nomo1, Serpina3c, Psmb3, LOC100125365, Prdx1, Serpina3n, Vps9d1, Nipsnap1, Churc1, Slc4a4, Urod, Snx3, Acadvl, Hspe1, Ndufb5, Psme1, Avpr1a, Ei24, Hp, Aldh3a2, Ndufa3, Mrps12,
Zfp36l1, Mpnd, Cops9, C4bpb, Col18a1, Furin, Cxcl11, Selenof, Cav1, Pon1, Cxcl1, Myh9, Tsc22d4, Sec11a, Mrfap1, Pyroxd2, Gda, Nme2, Ephx1, Akr7a3, Cxcl9, Arf4, F10, Map2k5, Kdelr1,
Flna, C9, Ugt2b15, Tmem205, Itm2c, Ttn, Cpb2, Urah, Tagln2, Rnls, Prdx2, Tsen34, Decr1, Cxcl16, Pbld1, Atp5pb, Itih3, Ebpl, Pts, Tgm2, Ankrd13c, Pdlim1, Hmgn1, Rps11, Calm2,
LOC685548, Tmem14c, Irf7, Ube2l6, St3gal6, Dnpep, Adi1, Sec11c, Adtrp, Khk, Tubb4b, Mif, Sptbn1, Cr1l, Fabp7, Pnp, Lage3, Cyb5a, Apoe, Dync1i2, Irf1, Psma6, Hnrnpk, Fabp1, Tubb5,
Bcap31, Rbbp7, Rnase4, Tram1, Myadm, Cavin3, Abcb6, Cdh1, Hadh, Serpina10
